# CPC006 MCF7 24H-pik-90-10.0

Organism: Homo sapiens
Source: Enrichr library LINCS L1000 Chem Pert
Set type: genes differentially expressed after treatment with a drug or compound
Resource: https://clue.io/

Up-regulated or higher (64):
ABCF2 ACO2 ADCY3 ALG12 AMACR AOX1 APMAP APOC1 APOF ARHGAP35 ATP2A3 ATP2B1 BLCAP BRD3OS CALU CAPN1 CAPN10 CAV2 CCNA2 CCND2 CCR9 CHKB COMMD4 COMMD8 COPZ1
DCAF11 DDX47 DTX2 EBP EI24 ELP4 EN1 EXD3 FBXW10B FDFT1 FRS2 GABBR2 GAR1 GGCX GPR37 GTF2H3 HAUS6 HEXA IL17RC INTS9 JAG2 MARS1 MTCL1 NVL PNP
PPIL2 PRR14 PTGES QKI RAC2 RAD50 RELB TAF1A TAFAZZIN TAX1BP1 TCERG1 TCTA TMEM230 TP53

Down-regulated or lower (39):
ANKRD36BP2 ANXA5 ASF1A ATP2B2 ATP5F1C ATP6V1C1 BATF BNC2 CARMIL1 CAT CBFA2T2 CCNF CD86 CDK10 CROCC CTAG2 DAAM2 DAXX DLEC1 ECEL1 ETS2 ETV3 FAM215A FGF18 FKBP15
FRAT2 GFI1B GFRA2 GNAS HLA-DRB6 HROB MAPK13 PANX1 RPN1 SNCA STAT5B TFDP1 TIMM17B TIMM9
